Organism: Homo sapiens
Source: Enrichr library RNAseq Automatic GEO Signatures Human
Set type: genes differentially expressed between conditions of a GEO RNA-seq study

Up-regulated or higher (250):
ACBD3 ADCY8 ADD3 AGTPBP1 AHCTF1 ALCAM ANKRD12 ARFGAP3 ARFGEF1 ARHGAP15 ARHGEF6 ARID4A ATAD2 ATOSA ATRX AZI2 BCLAF1 BLZF1 BNIP3L BPTF BRCC3 BROX CAST CCAR1 CCDC112
CCDC77 CCDC82 CCDC88A CCDC91 CCPG1 CD48 CEBPG CENPU CEP120 CEP162 CEP170 CEP57 CEP70 CERKL CFAP36 CHD1 CIRSR CKAP2L CLEC2B CLIP1 CLPX CLTC COX20 CRABP2 CSTA
CTNNAL1 CUL3 CUL4B CWC22 CWF19L2 DAAM1 DCAF6 DCP2 DENR DHX40 DIS3 DNAI4 DNAJC21 DNAJC3 DSTN DYNLRB2 DZIP3 EHBP1 EIF2S2 EPRS1 ESCO1 ESRP1 ETV1 EXOC1 FAM107B
FAM204A FERRY3 FGFR1OP2 GBE1 GOLGA5 GOLGA6A GOLGB1 GTF2H1 GTF2IRD1P1 H2AC6 H2BC5 HLA-DQB2 HMGN5 HMHB1 HOMER1 HSP90AA1 HSP90B1 IFI16 IFT88 IL32 IRAG2 KCNMB3 KDM3A KIF5B KMT5B
KRR1 KTN1 LARP7 LIMA1 LRPPRC LRRFIP1 LUC7L3 MACROD2 MAP1LC3B MAP4K5 MATR3 MBNL2 MDM2 MYO1B NAP1L1 NBN NDP NEK1 NEXN NIN NIPBL NKAP NR3C2 NSRP1 NUCB2
OR51E2 OSBPL9 PAPOLA PBRM1 PCM1 PDCD4 PDS5A PHF3 PIBF1 PIK3R1 PJA2 PLD1 PPIG PPP1R12A PPP2R5C PPP4R3B PREPL PRPF18 PRPF40A RAB1A RAB3IP RAB6A RAPGEF6 RB1CC1 RBAK
RBBP8 RBM27 RBM39 RBPJ RESF1 RLF RNF175 RNF6 ROCK1 RPAP2 RSF1 RSRC2 RTN3 SAG SCAF11 SDCBP SEC62 SEC63 SENP6 SEPTIN7 SETD6 SF3B1 SGO2 SH3GLB1 SKIC3
SKIL SLK SLTM SLU7 SMAP1 SMARCA5 SMC4 SMC6 SMIM10L1 SPAG9 SPAST SPATA7 SREK1 SRSF11 SUCO SUZ12 SWAP70 SYF2 TAF1D TAOK3 TAX1BP1 TCAF1 TCEA1 TDRD3 THOC2
THOC7 TLK1 TMF1 TOP2B TP73 TPR TRAPPC2 TRMT1L TRPM7 TTC3 UBA5 UBR5 UBXN4 UPF2 USO1 USP1 USP33 USP47 VEZT VIRMA VPS26A WAC WBP4 WTAP ZC3H15
ZFP1 ZHX1 ZMYM2 ZNF117 ZNF146 ZNF148 ZNF160 ZNF184 ZNF23 ZNF252P ZNF268 ZNF277 ZNF292 ZNF326 ZNF33A ZNF441 ZNF480 ZNF521 ZNF585B ZNF644 ZNF654 ZNF766 ZNF84 ZNF92 ZSCAN26

Down-regulated or lower (250):
ABHD2 ABL1 ACACA ACIN1 ACLY ADAR AGPAT3 AKAP1 ANGPTL2 ANKRD36BP1 ANKRD52 APBB1IP APLP2 ARHGAP23 ARID1A ASXL1 ATF7 ATIC ATP2B4 ATXN1L AUTS2 BAHCC1 BAZ2A BCL9 BCOR
BHLHE40 BLTP2 BRD2 BRD3 BRD4 BRI3BP BRPF3 CAD CBX5 CCDC88C CCNK CELSR2 CENPO CHAF1A CHAF1B CHST15 CKAP5 CLSTN1 CNDP2 CNOT1 CPSF7 CREBBP CTB-133G6.1 CTD-2207O23.3 DAG1
DAZAP1 DCAF7 DDX23 DDX24 DHX33 DIDO1 DIP2B DIPK2A DLG5 DNAJC11 DNMT1 DOCK2 EIF4G1 EMC1 EP400 ESPL1 EWSR1 EXOSC10 FASN FBN2 FMC1-LUC7L2 FOXK1 FOXK2 FOXM1 FOXRED2
FTSJ3 FUBP1 GALNT2 GATAD2A GATAD2B GCN1 GTF3C1 GTSE1 HASPIN HCFC1 HERC2 HNRNPM HNRNPUL1 HYOU1 IGF2BP1 IGF2R IGSF3 IKZF1 ILF3 INCENP INSR INTS3 ISG20L2 JADE2 KHSRP
KLF13 KMT2D KPNA6 LARP1 LDLR LRIG1 MAML1 MAT2A MAVS MBTPS1 MDC1 MED12 METTL2A MICAL3 MIDEAS MORC2 MSN MTCL2 MTHFD1 MTOR MYC MYH9 MYLK NAV1 NCAPD2
NCOA6 NDST1 NEURL1B NFIC NOL6 NOLC1 NOMO1 NOMO3 NOP2 NOTCH1 NOTCH2 NUCLEOLIN NUP188 NXF1 OAS3 P2RY8 PA2G4 PAX5 PCDHGA11 PDCD11 PDPR PHF12 PHF2 PLBD2 PLEKHG2
PODXL POFUT1 POLE POLR1A POLR2A PPRC1 PRKDC PRPF8 PRR12 PRRC2B PSME3 PTPN18 PTPRF PXDN RAP1GAP2 RBM12 RCC2 RERE RNF213 RUNX1 SAFB SAP130 SCAF4 SDK2 SEC16A
SELENOI SELENON SEMA4D SERPING1 SETD1A SETD1B SF3A1 SF3B3 SH2B3 SH3PXD2B SIGMAR1 SLAIN1 SLC23A2 SLC6A6 SLC7A1 SMAD1 SMARCA4 SMARCC2 SMC1A SMCR8 SMN2 SNRNP200 SOCS7 SPN SPTBN1
SRCAP SRRM1 SRRM2 SUN1 SYNGAP1 TAF15 TCF20 TCF7L2 TCOF1 TENM4 TET3 THRAP3 TICRR TIMM10B TIMP2 TLN1 TLNRD1 TMED8 TNRC18 TNS1 TPP1 TRAM2 TRAPPC10 TRIM14 TRIM25
TRIOBP TRRAP TSPOAP1 TTLL4 TULP3 UBAP2L UBTF UCK2 UGT3A2 UHRF1 URB1 URB2 USP36 VEGFA WIPF2 YLPM1 ZBED4 ZBTB39 ZC3H18 ZC3H4 ZC3H7B ZC3HAV1L ZNF609 ZNF618 ZNF710

Set: Igf2Bp3 Hematopoietic Progenitor Leukemogenic GSE76931 1
Study: GSE76931
